Organism: Homo sapiens
Source: BioGRID ORCS
Library: Human CRISPR Library v.1.1 (CRISPRn, knockout, Cas9)
Format: Pool, negative selection
Genes scored: 17995
Analysis: BAGEL
Hit criterion: Score.1 (Bayes Factor) > 0.0
Study: Behan FM (2019), PMID 30971826

Hits (1792):
WDR43, WDR33, WDR1, USP39, UFD1, UBL5, UBA52, TUBGCP4, TUBB, TRNT1, TRAPPC3, TPX2, TOP2A, TONSL, THOC2, TBCB, TAF6, SS18L2, SRSF7, SRSF3, SRSF2, SRP54, SRP19, SPDL1, SPC25,
SPC24, SNRPG, SNRPF, SNRPE, SNRPD3, SNRPD1, SNRPA1, SMU1, PRELID3B, SF3B5, SF3B3, SF3B6, SF3A3, SF1, SEH1L, SEC61A1, SEC13, SBDS, SARS1, SACM1L, RUVBL2, RTF2, RRN3, RRM1, RPSA,
RPS7, RPS5, RPS3, RPS29, RPS28, RPS23, RPS21, RPS20, RPS19, RPS15A, RPS15, RPS12, RPS11, RPL8, RPL7, RPL5, RPL37A, RPL36A, RPL34, RPL32, RPL31, RPL30, RPL3, RPL27A, RPL26,
RPL24, RPL23A, RPL23, RPL21, RPL19, RPL18A, RPL15, RPL13, RPL11, RPA3, RPA1, RGPD6, RBX1, RANGAP1, RAN, QARS1, PUF60, PSMD3, PSMD2, PSMD11, PSMC3, PSMC2, PSMA7, PSMA6, PSMA3,
PSMA2, PSMA1, PRPF38A, PRPF31, PRPF19, PRELID1, PPIL2, POLR3B, POLR2L, POLR2K, POLR2C, POLR2B, POLR2A, POLD1, POLA2, PLK4, PLK1, PLGLB2, PHF5A, PHB2, PFDN1, PCNA, PCBP1, PAFAH1B1, ORC6,
OGT, NUTF2, NUBP1, NRDE2, NPIPA5, NOP58, NOP56, SNU13, NEDD8, NCBP2, NARS1, CIAO3, NAA50, MED6, MED11, MCM7, MCL1, MAK16, MAD2L1, LYRM4, LSM7, LSM5, LSM3, LSM2, LRR1,
LDB1, LCE1E, KIF23, KIF11, KARS1, IPO13, IMP3, IGBP1, IARS1, HSPE1, HSPA9, HSPA8, HNRNPL, HMGCS1, H2BC7, HEATR1, GTF2A2, GSPT1, GPKOW, RACK1, GMPPB, GINS1, FNTB, CIAO2B, FAM86B1,
EXOSC9, ERCC3, ELL, EIF6, EIF4A3, EIF3F, EIF3B, EIF2B2, EFTUD2, EEF2, EEF1A1, DYNLRB1, DYNC1I2, DTL, DKC1, DHDDS, DDX56, DDX49, DAD1, CTDP1, CSE1L, CPSF3, COPS6, COPB2, COPB1,
CNOT3, CKAP5, CHMP4B, CHAF1A, CENPM, CENPA, CDT1, CDK1, CDC7, CDC27, CDC23, CDC20, CDC16, CCT6A, CCT4, CCT3, CCNK, CCND1, CCNA2, CARS1, BIRC5, BCL2L2-PABPN1, BANF1, AURKB, ATR,
ATP6V1A, ATP6V0D1, ATP6V0C, ASPM, ARL2, ANAPC10, ALG2, ALG1L1P, ALG1, ACTR10, ABCE1, ABCB7, AARS1, YBX1, YARS1, XAB2, UBE2M, LAS1L, PABPN1, TSLIG1, NUP93, RPL17, UBE2I, SCFD1, RPL10A,
PSMD6, PSMB4, POLR3A, PSMB6, RINT1, SMG6, ERH, POLR1F, NIFK, GTF2B, MCM3AP, PHAX, ATP2A2, NPLOC4, DTYMK, RSL24D1, PKMYT1, ECD, ARFRP1, PSMG4, HSPD1, EIF4E, POLR2E, ISL1, HNRNPK,
GINS2, GRWD1, XRCC6, NIP7, TRAPPC1, RBM25, PPAN, EIF1, SOD2, COPS2, ELOB, RPL36, HAUS1, SF3B4, POLR2G, COPS5, TSR2, CDK9, RBBP8, UBTF, IGF1R, DHX9, CDC45, VCP, TBL3,
SRBD1, GTF2A1, FAU, CHMP2A, WDR25, PSMB3, CHEK1, TANGO6, MED20, HINFP, GTPBP4, SUPT16H, AQR, MCM2, VMP1, TTC1, TRIAP1, SUPT6H, NUP155, WEE1, PSMC4, POLR2F, GTF3C1, FNTA, CRNKL1,
BUB3, SLU7, GTF2E2, CCT8, YY1, INTS9, THOC3, MARS1, ESPL1, WDHD1, SYMPK, ZBTB35, ZMAT2, TICRR, TUBGCP2, ATP6V1C1, PMPCB, ANKLE2, RPS16, CENPK, SNRPD2, BNIP1, ACO2, EIF2B5, CHAF1B,
ACTR1A, TRAPPC2, ANAPC1, TINF2, USP5, TCP1, RFC4, GINS4, ELAC2, WDR70, NOL8, METAP1, FARSB, PPP1R11, RABGGTA, YKT6, TIMM10, SNW1, NSF, EIF3I, CCAR1, ZNHIT2, SRSF1, RPA2, RBBP4,
PHB1, TEDC2, RBBP6, PRIM1, POLD2, TRAPPC8, PAM16, RPS8, DNAJA3, SNAPC3, RPS4X, MED28, WDR82, MFAP1, PRPF38B, SUPT5H, VPS28, BRD4, DIMT1, AP2M1, RPAP1, PSMD12, RPLP1, TFIP11, HJURP,
PRKRA, GNL3, ACTL6A, EXOC3, NSL1, MED30, EPRS1, PABPC1, NUMA1, TP53RK, GRPEL1, EIF2S3, NCAPG2, EIF3CL, NOP16, DDX47, NCAPG, TAF1, YPEL5, PSMB5, MDN1, EXOSC6, NUP160, BRF1, RCC1,
CDK7, PSMC1, SMC1A, UTP6, EIF2B4, CHCHD4, COPZ1, PFDN6, EIF3D, CDC37, OSGEP, H2AC14, KIFC1, RSL1D1, DDB1, NCAPH, POLR3K, RPL12, SEM1, PSMB2, SF3B2, WDR77, TTI1, PSMA5, TUBGCP3,
RRS1, LTO1, ATP6V1B2, XPO1, BMS1, SYF2, EIF5A, SNRNP25, INCENP, PCID2, VARS1, CLP1, INTS11, DHX15, ATP6AP1, RACGAP1, CEP192, U2AF2, TOP1, PPP1R7, MCM6, SRSF11, EIF3G, RRM2, TUBGCP6,
LPAR1, GGPS1, RPS14, GRB2, DDX41, WDR3, THOC5, INTS7, ISG20L2, MEPCE, U2SURP, DHX8, HAUS4, GTF2E1, DDX24, PRMT1, TUBD1, FERMT2, TIMM9, FIP1L1, DDOST, UQCRQ, RRP15, RRP9, NCBP1,
SNRNP70, LSM4, RPL35, EIF4G1, NSA2, BYSL, ELP4, RBM17, TPR, EIF3A, AFG3L2, POLR3E, NEDD1, ISCU, HCFC1, VIRMA, DNM2, ATL2, NUP133, COPA, AAMP, ARMC7, PPWD1, SNRNP200, MCM5,
POLR3H, DUT, SYS1, SART1, HNRNPU, NRF1, ARCN1, LUC7L3, SUZ12, PRPF8, RPF2, PPP1R10, COPS8, GPN2, U2AF1, EXOSC7, SRPRA, EXOSC3, CCDC174, DDX54, LIN52, ZNF574, UTP4, GPN1, SSU72,
LARS1, CWC22, IRS2, WDR75, UPF2, NAT10, PPP1R8, POLD3, CENPW, TARDBP, GUK1, NUP88, SPAG5, AKIRIN2, RPL13A, PDCD7, TAF10, ZNF407, DARS1, CIAO1, XRCC5, RNF113A, DDX59, HUWE1, CDC26,
TOMM22, NUDT21, DONSON, HAUS5, DDX11, PWP2, TTC27, TAF12, CHMP6, NOB1, TBC1D3F, DDX20, PFDN2, IPO11, GTF2H1, NAPA, TUBA1B, YRDC, CMTR1, BUD23, SAP30BP, EIF2B3, NUS1, TUBG1, SNUPN,
SEC61G, BTAF1, SDAD1, ABT1, ASCC3, NKAP, EMC3, RBBP5, SMARCA4, HAUS7, SNRPB2, SART3, EIF5, CDC123, HTATSF1, CCDC86, PRPF4, SMG5, TELO2, DHX37, TRMT112, UPF1, BRF2, PES1, SNRPB,
TUBE1, NDUFC2-KCTD14, SMC4, SLC7A6OS, NUP85, POP1, SMC3, PRP4K, MAT2A, GNB1L, SF3B1, LSG1, MED31, H2BC3, CIAPIN1, GNL2, COPE, NUF2, NUBP2, HAUS3, VBP1, MASTL, DHX16, LETM1, PTPN11,
SLC39A7, TOP3A, DDX18, RPS6, POLR2D, SHOC2, RPS24, PREB, SRRM1, UTP25, NLE1, CSNK1A1, CDC42, RABGGTB, EIF3M, UXT, INTS8, PSMD4, PSMB7, TARS1, RPS18, POLR1B, DDX27, ZEB2, TNPO3,
MED27, TGS1, CENPN, RPL35A, NRBP1, HNRNPH1, PRC1, GARS1, TSG101, MCM10, RPL14, PPIL4, POLR3C, PDPK1, FCF1, CHD8, PMF1, SNRNP35, NOL7, RFC5, WARS1, EXOSC4, TRA2B, RARS1, PSMC6,
TUT1, ALG14, CTR9, POLR2H, PPA1, SSRP1, PPP1CB, POLR2I, TXNL4A, DDX21, SDE2, ATRIP, CPSF2, ZNF830, RUVBL1, RPS9, RPL18, PSMD14, PPP2R1A, POLR1C, GPS1, FARSA, CDC73, CCT2, YJU2,
SPOUT1, BUD31, ATP6V0B, DCTN3, FAM32A, PLRG1, DYNC1H1, RPLP2, POP7, SLC35B1, CTNNBL1, DDX10, PPP1R2, CDC5L, PMF1-BGLAP, CRCP, TOPBP1, MMS22L, SF3A2, ANAPC4, WDR18, SMG1, NVL, RPF1, CHERP,
USPL1, NOP14, RPL27, RRP1, CENPE, RPP38, SAFB, MED4, NMD3, PSMD13, TADA3, RRP7A, ELP2, NOL6, AHCTF1, SMNDC1, NCAPH2, CSTF3, PSMD1, WDR36, SPCS3, KAT8, ANAPC5, DCTN6, EXOSC2,
KCMF1, LCE2A, CDS2, TADA2B, TIMM29, ELOC, RAE1, FDX2, ORC1, SRRT, SMC2, SF3A1, VPS53, ZPR1, CPSF1, DBR1, EXOC5, PCF11, TSEN2, MYBBP1A, ALDOA, RPL7L1, POP4, ANAPC2, MPHOSPH10,
CCT7, SBNO1, MATR3, CUL3, TAF7, MTBP, PSMA4, RPLP0, STX18, RBM42, ALG11, RPAIN, HMGCR, CLSPN, LAGE3, POLE, ILF3, THAP1, DMAP1, RFC2, STT3A, NOL9, KRTAP5-10, CDK12, CDC6,
SNAPC1, OIP5, SGO1, POLA1, TBCD, FURIN, SASS6, SRP68, KPNB1, NUDC, CLASRP, RPS13, RPL4, H2BC9, H2BC4, CALM2, ATP6V1D, EAPP, CENPC, GINS3, SGF29, RCL1, PNN, TRAPPC11, VPS25,
WDR26, RPL6, PGAM4, CTCF, CCNH, TIMELESS, CEP85, TAF2, TRAPPC5, CMPK1, NCAPD3, RPS27A, NGDN, SON, SMAD4, WDR12, INO80, SNRNP27, MZT1, PSMG3, RFT1, TBCA, CDK11A, THOC7, GTF3C2,
EFL1, RFC3, DNAJC9, PIK3CA, ERCC2, CEP55, CLNS1A, BCAS2, NOP10, TUBGCP5, UTP18, ELP5, NOC2L, YAE1, RNPC3, ELP3, TIMM22, URI1, RNGTT, EIF2S2, DDX42, SNAPC2, PRMT5, ATP6V1E1, LSM6,
EIF3K, ETF1, PSMC5, PNO1, MTREX, GNL3L, GBF1, EIF2S1, PDRG1, TRRAP, DPH3, BANP, LENG8, AP2S1, GEMIN5, NUP214, H2BC15, MSTO1, MCM4, SSX4, UTP11, UBAP1, RAC1, ABCF1, SPCS2,
PFDN5, CDK2, PWP1, TEDC1, INTS4, PDAP1, TBCE, GFER, UTP20, PPP1R15B, NOL12, SFPQ, EXTL3, PSMD7, COPG1, CCT5, RAD17, LONP1, NPAT, RNF20, FMC1-LUC7L2, DNAJC17, CENPL, EMC7, MTOR,
FBXO5, MVK, UBE2C, AURKA, PAF1, HAPSTR1, EHMT2, MAEA, RBMX, DCTN2, CAND1, ATXN10, INTS2, ZBTB17, MAU2, BRIX1, WTAP, ATP6V1H, LTV1, ZNF207, H2AC17, EIF1AD, LCE1A, RBM14, RIOK1,
AATF, MAD2L2, ISY1, GLE1, URB2, CFAP298, MED17, EXOC2, NFRKB, SRCAP, TMA16, DDX55, ZMAT5, ZNF335, CCDC59, SKP1, METAP2, FXN, PRPF6, ELP1, RPS2, TSR1, RIOK2, TOMM40, EIF3C,
TUBA1C, NAA38, KRTAP5-6, DHFR2, DCTN5, USP10, BOP1, INTS1, 729574, HYPK, H2BC13, ICE1, TAF13, UBA3, RTTN, POLR1A, CTU1, DHX36, TAF1B, NOPCHAP1, EXOC8, PDCL, FTSJ3, NUP153, GTF2F1,
POLR3F, NXF2, SKA3, OTUD5, POP5, SRSF10, RTEL1, DDX46, WDR48, RPN1, EIF3E, CDCA5, WNK1, OSBP, CINP, EIF2B1, NOP53, EBNA1BP2, CACTIN, SKP2, VMA12, NOL10, COPS4, FSAF1, EEF1G,
MED21, ESS2, GTF2H3, VPS54, RPP14, TTK, RPN2, OSTC, TXN, GOLGA6A, CDK4, AK6, EIF3L, NUP205, SETD1A, MYCN, DSN1, HNRNPC, PRPF40A, UBB, CEBPZ, NUDT4, KANSL2, RBM19, H3C13,
GEMIN4, SEC16A, MRPL34, NHP2, GTF2H4, PISD, RPP25L, SKA1, H3-4, RNF168, KRR1, FBL, SHQ1, PRPF18, OPA1, MCRS1, RTCB, IFITM3, PMPCA, SNRPC, TPRKB, SRFBP1, NFS1, NDUFB9, UBE2S,
ARIH1, UBA1, LENG1, KIF4A, C19orf53, ATP5F1A, RBM39, INTS5, MCM3, NDC80, WDR5, SRP14, GPN3, RMP64, DNMT1, TRIP12, NMT1, PRAMEF6, ZC3H18, SIN3A, RPTOR, CXXC1, ZCCHC9, PELP1, HAUS8,
DDX52, MED29, STIL, DDX6, MED7, TAF8, TIMM44, POMP, EP300, IMP4, CHMP3, CDC40, TTI2, PRPF39, METTL14, SRP9, MT1E, GGTLC2, ZNG1C, NOM1, RTF1, USP37, XRN1, SRPRB, RPAP2,
PRDM10, ZC3H13, GMPS, GTF3C3, HARS1, ILF2, CDCA8, NCAPD2, SRF, PCNT, RNPS1, ATP5PO, KIN, TAF4, YTHDC1, E4F1, DPY30, SGO2, NDUFAB1, NDUFA13, XRN2, PA2G4, INTS3, SRP72, DOHH,
SKA2, USP7, DYNC1LI2, RNMT, RBM33, RPL37, CBLL1, ATP1A1, H3C14, POTEM, ATAD5, PRAC1, PDCD6IP, DDX5, TSC22D2, NAA20, TTF1, RBM22, LIMS3, RGPD2, PIK3C3, MIS18BP1, BET1, PRAMEF5, EEF1B2,
RPP30, VCX2, UQCRC2, NUP98, WDR7, UBR5, LCE1F, NDC1, ACTR2, KRTAP5-11, AIFM1, VHL, PPIA, THOC1, LIN9, GID8, VPS35, RBMX2, CNOT1, NUCLEOLIN, LAMTOR3, TEX10, HAUS6, NOL11, ATP5MG,
CPSF6, TMA7, ANAPC15, EXOSC5, CFAP20, ISCA2, ATP6AP2, VDAC1, GABPB1, CCNB1, GOSR2, UBE2L3, ZC3H8, CRCT1, MED12, PTK2, BUD13, PSMD8, RPS10, NUP62, MED14, BRPF1, UQCRH, USE1, NFYC,
POTEG, RANBP2, H2BC6, SNIP1, HSP90B1, NBAS, ATP6V1F, GPATCH1, COX20, LSM10, NDUFC2, POLE2, RNF103-CHMP3, PPAN-P2RY11, IDI1, RPL28, DDX1, ECT2, CTDNEP1, CTU2, EIF5B, PPP1R12A, ADRM1, NAA30, SAP18,
ESF1, TAF1A, RCOR1, AFG2A, COP1, MRPL36, JTB, HMGB1, SLBP, RBM28, UBE2D3, WDR55, FDPS, NDUFB3, SIVA1, RRAGA, PSMB1, ZNF217, KRTAP9-4, PLA2G10, ANAPC11, GABPA, RPS19BP1, CCDC12, NUP107,
TBCC, NAE1, CENPI, BARD1, KRTAP4-11, RFC1, ARF4, TADA1, ZNG1A, RPL38, MAP1LC3B, LCE2D, LCE2C, KAT5, TRAPPC13, PPP1R35, NR2C2AP, ANLN, YJU2B, PNISR, SFSWAP, ASH2L, MAGEA2, CENPH, SMARCD1,
HEATR3, SNAPC4, NACA, RTRAF, ZNF492, ATP5F1D, SRSF6, MED10, RPP21, SNRNP48, NIPBL, PCNP, NELFB, SENP6, PDCD5, SLC4A7, ZNF431, EIF5AL1, KRTAP21-1, ACTR8, CENPT, EXT2, SSB, BUB1B, NELFCD,
H2BC11, TRAIP, PNPT1, ALG13, GOLT1B, UTP15, BCLAF1, DHX35, RAD1, CEP295, NUP43, CAB39, MTFMT, VCPIP1, ISCA1, EGR2, KIF20A, DGCR8, RMP24, NAPG, NAA25, VPS29, EXOC1, VCY, RBMXL1,
HMGA1, GTSE1, MED25, TERF1, ARPC2, DCTN1, PI4KA, HIGD2A, RPL22, TFRC, CRKL, RPL7A, SCAF8, NDUFA11, GTF3C4, PTBP1, TSEN34, TAF5L, NDUFB10, ZNF593, UBA6, MAX, MT1B, EWSR1, KIF14,
RPAP3, PDSS1, IK, BACC1, CENPF, SINHCAF, NFYB, PAXBP1, MBTPS2, DAP3, ACTG1, LACTB, CKS2, BRD9, LCE3D, MMS19, FAM91A1, RBM8A, GTF2IRD2B, ZFR, URB1, WDR74, NDE1, MRPS5, GTF2F2,
GEMIN6, MMGT1, CSTF1, EXOC7, VPS18, PYROXD1, SOX9, SSBP3, RAB1A, UBE2H, PELO, SSX3, SUCLA2, KTI12, RIC1, CDK6, PAK1IP1, SAMM50, CNOT7, UQCR11, RAMAC, H2AC7, EIF4E2, COX7B, TFPT,
SEC61B, DNLZ, MIS18A, POLR3D, BDP1, METTL5, DUXA, HGS, CPSF4, NDUFS8, COG1, H2AC16, RICTOR, SPRTN, TUBG2, OXA1L, DDA1, EIF1AX, H2AC6, DSCR4, GPHRA, PIGU, ORC5, TAF6L, OTOP1,
CLTC, POTEI, VPS13D, FAM204A, THAP5, MKRN1, FTH1, AKIRIN1, RHOQ, ESCO2, MAGED4, KRTAP4-2, SLC9B1, CD3D, TAF11, SDHC, POGZ, POT1, GAR1, RNF40, SLC25A38, USP36, RAD21, AFG2B, COXFA4,
GEMIN7, ATP5F1B, LLPH, EDF1, DR1, TIPIN, FCGR1BP, DDX23, PPP4C, FZR1, TXNL4B, VPS51, ALOX5, ZBTB11, KRTAP12-4, LIMS4, NDUFAF4, MOB4, VMA21, MBTPS1, H2AJ, CCNL1, POLR1D, ZNF141, FAR2,
ARPC4, ALYREF, IPO7, GCSH, NUP54, ACTR3, DNTTIP2, MED19, RRAGC, MED8, SLC25A3, TFB2M, SPDYE1, DRD5, SNAPIN, TAF1C, HPCAL1, RGP1, HSPA5, POLRMT, RGS13, BAP1, H2BC8, DHX38, KNL1,
SSX5, FBXW11, CELSR2, SCARF1, SCAF1, KANSL1, RPRD1B, ZNF730, GPX4, CPD, NAF1, TRIM28, RHEB, VARS2, LUC7L2, NDUFV1, UFL1, AKR1B15, CHTF18, MED16, LARP1, ZNF236, CEACAM6, ATP5MGL, SUGP1,
NDUFC1, PSMG1, IPO9, CEP57, COX19, FANCM, SCAF11, POU2F1, FAAP20, H2AB3, USP15, LCE2B, CMC1, LCE1C, CALML6, GIGYF2, HNRNPA3, REV3L, SCYL1, MNAT1, APOOL, KRTAP21-2, ARGLU1, TIMM13, SPEF2,
TCEAL3, MOCS3, CHORDC1, WBP11, ZCRB1, MPHOSPH6, METTL16, RAD51, PIP5K1A, DEFB129, PGGT1B, KRTAP10-4, TVP23C-CDRT4, MED18, UNC50, PFN1, HSCB, NRDC, DNAJC8, ZBED11, ZC3H3, NUPR2, SRRM2, NDUFB7, DCUN1D1,
PRR13, NFYA, EIF4A1, ELP6, NOC3L, BTBD7, KANSL3, MYO1G, ADAT3, SPICE1, PSG4, TRNAU1AP, HAUS2, COG3, GON4L, COPS3, YTHDF2, RPL36AL, COMMD3, EED, AGR3, ZNF69, KRTAP5-3, ARHGAP11A, XAGE3,
GGTLC1, TIMMDC1, EIF1AY, MIX23, KLHL27, RB1CC1, ZFC3H1, MCTS1, ASCC1, USP8, TFDP1, TOMM70, SLC25A41, UBE2D4, RNASEK, ORC3, UQCRC1, MIS12, PPP2R2A, SLC39A10, SMARCA5, TMEM167A, SMC6, AQP12B, MLST8,
MAD2L1BP, PSG2, RSPH9, RABIF, VEZF1, RAD9A, NDUFA6, ATAD2, MYH9, RFX3, IRS4, CTAG1B, HMGCLL1, PRPF3, COX17, GOT2, RPL26L1, ZNF501, HOXD13, SSX2, CPAP, RAD51C, H2AC12, RASGEF1C, INTS10,
MRPS25, PGC, TUBB2B, HNRNPA1, NDUFS2, PEAR1, RBM18, RFPL4A, ETFRF1, YLPM1, NOSIP, USP34, HDAC3, MRPL24, SELENOW, NCKAP5L, LMO7DN, GEN1, HSBP1, PTMS, POM121C, COX6A1, ATP5PF, PPP1R14B, DLST,
CMC2, UTP3, TIMM23, ZDHHC18, NDUFAF1, TTC9C, GATA2, LIG1, H3C11, AASDHPPT, CCDC43, GEMIN2, PUM2, MRPL17, SMS, TMX2, CYP17A1, BIRC2, PPP1CA, SMARCE1, GAREM1, CSN3, YEATS2, EIF3J, CIMIP1,
UBE2V1, TCEAL1, TADA2A, H2AC25, DHRS7C, KRTAP4-8, KLRC4, MFN2, LILRA6, SUGT1, SUPV3L1, WBP1, TTC4, TRMT5, DHX33, MEIOC, CCP110, RABL2A, CNOT9, RBM4, CCDC9, INTS6, ATXN7, LCE3C, DAP,
TMED10, EGFR, TFAM, MCIDAS, TPI1, TMEM184C, MRPL4, RRP12, PSG11, PPP2R3C, LIAS, CHMP7, GRAMD2B, RDM1, DENR, CCDC93, BTBD6

Screen: Cell-essential genes in SK-N-FI
Genes with a Scaled Bayesian Factor (BF) greater than 0 were identified as fitness genes (hits) for this cell line in this CRISPR screen. The modified BAGEL analysis computed gene-level BFs by the sgRNAs by averaging them instead of summing them. A 5% FDR threshold was used.
Cells: SK-N-FI (Neuroblastoma Cell Line)
Setup: Timecourse, 14 Days
Phenotype: cell proliferation
